MAPK14 knockdown 96h PC3
Homo sapiens, Enrichr library L1000 Kinase and GPCR Perturbations

Set type: genes differentially expressed after knockdown, knockout, mutation or overexpression of the named gene
Resource: https://clue.io/

Up-regulated or higher (300):
GADD45A, DHX34, ALLC, MEF2D, LPAL2, RTL8A, SERINC3, FGF8, TAF13, THRB, PLSCR2, PPARD, ATP2B3, GPR176, CLUL1, MTRF1, LPAR4, CCDC134, CTNS, SLC6A5, PAF1, RB1CC1, CD52, CRP, PRKCE,
EDC3, HDLBP, ACHE, RUNX1, GAD2, GTF2F2, THPO, ZXDB, BNIP2, TTI1, GAPDHS, NCLN, DNAJC13, FCN2, SPATA1, SLC35F6, H4C8, FOXC2, WASL, IL18BP, ACTN1, TTLL7, ZFR2, TRIM31, GRIP1,
IFI16, NGB, ABL2, TMEM258, NOVA2, TMEM74B, DISC1, ATXN3L, AGRP, FOXL1, FLJ20712, EPHB3, CYP4F2, TBX1, PTGFR, LRRC23, DHODH, HOXD9, HOXA6, MAST3, PLEKHJ1, RNLS, ENTREP2, MAFK, ZFYVE9,
CHRNA4, GGA1, RSPH14, TTF2, CENPT, FAM182B, WDFY3, TAS2R4, STAU1, RASSF7, POLL, AGRN, FBXO21, CABP5, PDE6H, PRDM9, MYOZ3, MAPK4, SPAG8, RNF187, BBS7, PTPN12, MAP3K13, NAB2, SCAND2P,
TAF7L, ZC2HC1C, CACNB1, EXTL3, ARID5B, AP1G2, PCDHGC3, RPL7, MRPL41, CROCC, B3GALT2, LOC100129648, GPR68, POFUT2, WDR45, PPP1R37, RBBP6, TSGA10, COL11A1, ADAMTSL4, CSF3, GAS8-AS1, SPECC1L, RAG2, ANKMY1,
PTPN21, CBLB, TCP10L, HCRTR1, NTN1, MSH3, HLA-DQB1, FARS2, HOXA4, WDTC1, EFCC1, LRFN3, HABP4, KIR3DL3, TBR1, IGF2-AS, PDPR, MADD, DGCR6L, GCNT3, BRF1, CAB39L, PDE4A, LOC400084, TUBB4A,
DGCR8, GDNF, MAPK8IP1, BPTF, RNF121, PRKN, DBH, BTRC, LARP4B, RFX1, PSORS1C1, UBE2D3, EEA1, IZUMO4, FRMPD4, GSC2, PLLP, MGAT5, MBL1P, RCVRN, TULP2, ALX4, TTLL12, RAB6B, FOXK2,
DEPDC5, RIBC2, JADE3, SATB1, PRPF40A, SQSTM1, LINC00474, MARK1, NCKIPSD, TTBK2, CEBPZ, STX6, IRF2BP1, RRAD, HLA-DPA1, MCOLN1, TSHZ2, NIPAL3, HLA-A, DSTYK, STXBP5L, NPY6RP, RAD50, OR10J1, HTR2C,
RASSF8, COX6A2, GNAT2, RBMXL2, ZNF235, CCT8L2, PPARA, OR7A10, ACADL, MIER2, TUBA1B, PHEX, TIMP2, ADAM30, AVPR1A, TRMT1L, SDHA, SRD5A2, LOC440792, DTX3, CNOT4, PLEKHA6, KLHL22, NBR2, BLCAP,
TCF4, HOXA5, EMILIN2, MUSK, SEZ6L, IK, UBC, DAXX, CCDC88A, SLC1A2, DDX42, CDKN2A-AS1, DECR1, ZFP36L1, RAB7A, TBC1D22A, IL25, APEX2, N4BP1, SYT17, PSMD9, SHBG, EFNA2, TUBB7P, PKNOX1,
FSCN2, DSN1, TOP3A, PKD1L1-AS1, KDM3A, PCDHB6, OTOF, NXPH4, SEMA3C, MASP2, ANKRD11, SARDH, GTPBP1, MEAK7, TRIM10, EFR3B, MAPK8IP3, H2BC21, IL3RA, LOC92249, PDX1, CCDC181, PAPPA, RAP1GAP, VPS41,
CCDC81, CPN2, NUDT7, MRTFA, LIPA, KIF3A, MYBPH, H2AC13, EEF1G, ATP2B2, SLC38A7, KRT19P2, KATNIP, INHBA, TSEN2, LLPH, GPR25, R3HCC1L, SCN2B, FGF20, TOX4, COL9A2, ACOT8, OPRL1, TRAPPC6A

Down-regulated or lower (300):
ETFB, HGC6.3, KIF2C, RAB2A, HEATR1, SDHB, PDIA2, RPL23A, GINS2, FOXN3-AS2, BPESC1, CT62, GET3, LOC284244, CD300C, SMU1, OR1D2, RPLP0, SGCG, ENAH, FMO6P, PGM1, TIMM8A, RET, SNRNP40,
RPS24, FDFT1, NUP85, CRY2, VCP, AKAP4, EIF4ENIF1, NECTIN1, CDC25C, CORO7, PBOV1, RBMX, ATAD5, LYSET, PSME3IP1, GNAT3, CDC20, PPIA, SEC31B, IL12A, ATP11A, CHAC1, BRCA1, DGUOK, BMPR1A,
USP1, CINP, PREX2, OR1G1, SEMA6D, CCNA2, JAK2, RPN1, UNC93A, PRKAB1, LINS1, TNKS, SCAF11, SLC13A3, RANGRF, CFAP68, ALK, CPSF4, ARL2, RPS15A, TNFSF12, CDC7, UGDH, FPR2, ZBTB5,
MSH6, FUBP1, DEPDC1, RNF8, ZNF80, LMOD1, XPO6, MRPS2, APOO, CENPC, RPL41, RPS10, POGK, EED, CDC6, HTR1E, TCF25, PNP, PADI4, ATP6V0A2, CENPA, SRSF11, ZNF451, PHC3, FZD3,
CMC2, OR12D2, CCNF, TM9SF1, CDK3, SIGLEC7, FANCI, MYOC, SOX30, RBP3, POMGNT1, PIMREG, SLC35B1, KANK1, WSCD1, RNMT, CHMP6, TINF2, CYP4A22, COX10, P4HTM, NFX1, MVD, TAS2R16, CEP135,
CIITA, EWSR1, R3HDM1, NDUFAF5, TCP10L3, XPNPEP1, CRYGC, CRYGD, RPS29, PTGER1, KIF25-AS1, OR1F2P, KIF1C, UBTF, FAM184A, TM2D1, CYP2U1, DYNLT3, MGST2, TMEM50A, OR1A1, FPR1, NUP205, MBOAT7, C2CD5,
TIMELESS, RRN3, ERH, DYNC1LI1, UBE3C, KRTAP1-3, SMC1A, HDAC6, E2F5, EXOSC9, SERPINB6, CNR1, CDK13, FASTK, PPM1G, RPL32, GPR52, CBLC, ENDOU, HSPA12A, NRDC, KLRD1, SPR, PIDD1, KDM3B,
RPS4X, SS18, SRBD1, MXD1, SIRPB1, RXYLT1, IGFALS, RPS18, RPL18, COLEC10, CADPS, CCNT2, TSPAN4, ZNF362, TRIP13, LBR, NUCB2, KCNC2, MARCHF7, ZNF174, LMO1, EDRF1, MR1, PCDH1, RFC1,
POLR2L, EPB41L4B, RPP14, SPACA1, UQCC1, BUB1, PRMT7, UBE2C, OCLN, ABCC2, NOL12, GIPR, HYDIN, PSMD14, MCM3, POLR2C, SRSF3, LOC730227, BMPR1B, MCM3AP, YJU2B, RUVBL1, STAMBPL1, RPS19, GFRA2,
THTPA, TRAPPC3, ESRRB, RPS3, EEF1A1, DNM1L, QTRT2, NCAPG2, ZNF157, PURG, SLC5A2, MUTYH, ACO1, TOMM22, CNOT2, YTHDC2, PDSS1, SRM, ICA1, EVX1, TMEM183A, OR2S2, POLQ, PRAMEF11, OSBPL10,
RFC5, PLK4, HOMER2, RPS23, VCPIP1, ANXA7, POLR2I, TASOR, LTK, ERCC6L, RPS13, ELAC1, UROS, GUCA1B, LEMD3, PIGC, CEACAM3, CEP76, NFYA, RPS12, SUZ12, CLTC, ERO1A, DNA2, MAPK11,
CABYR, CHRNA9, EZH2, FASTKD2, PTDSS2, EXT2, DCK, SUV39H1, CDK4, SETD3, HUWE1, NXF1, CA5B, ZNF286A, PIN1, ABCC8, FOXN1, UCP3, COX5B, NDFIP1, PDE6C, KRCC1, TUBA8, PRRG2, ZNF586
